Organism: Homo sapiens
Source: Harmonizome dataset LINCS L1000 CMAP CRISPR Knockout Consensus Signatures
Set type: gene perturbation
Association: gene-gene associations by differential expression of gene A following perturbation of gene B
Measurement: gene expression by L1000 assay

Increased expression (250):
XIC, MEF2C, FILIP1L, HPGD, RFTN1, ECM1, IFI6, PLA2G2A, ACOT9, HOPX, SRPX, THBS4, TNNC1, DHRS2, MMP2, PEG3, PEG10, PLIN2, OGN, PLEKHM1, DLK1, TYRP1, PPP1R13B, PROM1, ZFP36L1,
FBLN5, ADGRG2, CYP4B1, ARHGAP29, PCP4, DYNLL1, PDGFRL, TLCD3A, CILP, PLLP, TSPYL5, C7, NXN, BCHE, MYO6, PRUNE2, IER5, PTGIS, LAMP5, DES, PPP1R3C, FXYD6, PRSS3, GUCY1A1, LAMA2,
CCNA2, RAMP1, UPP1, GPC3, PXDN, CKM, TNNI2, ANO1, AURKB, SGCE, HSPB8, MYBPC1, ARID4A, RNPS1, SFRP4, MOXD1, F2RL1, PRELP, MFAP4, SIM2, MBL2, COL2A1, G0S2, TRIB3, KLK11,
XPNPEP1, MSLN, AGR2, IGF1, SPON2, GREB1, TGFBR3, MATN2, REEP1, ICAM2, DCN, S100P, PUDP, WSB1, TACC1, ANKRD11, ISLR, VPS72, HSPA1A, DCHS1, NCAM1, LRRC17, PTGDS, ABHD6, PTPN13,
NUTF2, BGN, LDB3, PLN, MYH11, MFAP3L, SMC1A, GULP1, FXYD1, MYL2, MEG3, DPYSL2, PDZRN3, PDLIM2, LGALS1, AMOTL2, IL13RA2, NPC1, LGALS13, ZNF160, NSDHL, RGL1, TMEM204, OSR2, GNAS,
CLU, CTSA, HERC5, MB, MYOZ2, GPSM2, TNNC2, LIMCH1, IDS, SCUBE2, SHB, MICAL2, KLHL41, ADGRG6, ACTA1, HMOX1, SLIT2, RYBP, EMX2, PNMA2, GATA6, DAAM1, ADGRF5, EEF1A2, SLN,
MX1, PDZD2, CRISPLD2, ARHGDIB, AZGP1, CDC20, SPRY1, STK10, ZFPM2, SPRY4, CD34, COL6A2, APOA1, MYL1, DKK1, DCT, RGS16, H2BC12, COL14A1, AMIGO2, BAX, SPINK2, RBPMS, TBC1D8, WASF1,
GPX7, PDGFD, RAPGEF5, RHBDF1, HYOU1, ERG, ZNF91, TUBA3D, PODXL, ALDH1A2, SSPN, MGLL, ASPN, CRK, MNT, LYZ, STXBP2, CPNE1, SCG5, VCL, FAM107A, IFI27, SLC27A3, KRT19, EFNB2,
ATF3, TLE1, TAF15, SYNM, SLC43A3, TTC39A, SLC38A1, OAS1, ANGPTL2, BRD4, TMCC1, TGFB1I1, RAB11FIP1, DOCK9, KAZN, SAMD4A, ANK2, ZBTB16, TNFRSF10B, ACTN4, DUSP7, PTPRE, INTS3, LDOC1, CASQ2,
SPARCL1, PHLDA1, APOB, CTSD, CLDN5, EPAS1, PDLIM3, ISG15, ADGRL2, EXT1, VPS35, MYO5C, GAREM1, RASSF2, FBLN1, TFAP2C, ZNF185, LAPTM5, CLIC5, NEDD9, MTUS1, NCALD, TNS3, NOTCH2NLA, PSMD2

Decreased expression (250):
RPS4Y1, CA2, AKR1C3, CYP1B1, NTS, PAK1, POSTN, GRB7, SLC4A4, KDM5D, BPGM, TNC, EIF1AY, MMP12, STC1, TLR4, CA12, KYNU, NME4, WNT5A, ADAM28, DCK, TNFSF10, SLC1A3, IDO1,
KRT6A, HBD, CD44, DAXX, ELL2, AGTR1, RB1, TMT1A, KRT17, PLOD2, QDPR, MDFIC, PGAP3, C1GALT1, CSGALNACT1, SLC22A4, DNAJC6, TOMM20, CXCL11, DDIT3, IVNS1ABP, SLC16A1, AUH, RCAN1, SELENOP,
FKBP11, VOPP1, H1-2, TOX3, MCTP1, TADA2A, MXI1, CXCL10, ANO10, SLAMF7, TPD52L1, GZMA, LITAF, HNMT, GSAP, SLC16A4, CLNS1A, SATB2, KLF9, TARBP1, BTF3P11, FNDC3A, CCL4, ADAMDEC1, TFDP2,
TBL1XR1, KCNJ15, LTF, ASXL2, PTPRZ1, FXYD2, MPP1, AKR1B10, IL15, ASPH, PRSS21, PRR7, EIF4B, SLC25A46, ARNT2, CXCL5, BID, STOM, BASP1, TRIP6, TPST2, IFITM1, SORBS2, CCL8, TBC1D31,
AKR1C1, SLC4A1, KIF1B, PITX1, SLC7A1, KRT6B, SERPINA1, CXCL9, OAT, RPS5, SELENBP1, B3GNT2, SUCLA2, CD40, GPD2, TRIB2, CD38, JCHAIN, MARCHF6, RBM47, DEFB1, EMP3, SIX2, FLOT1, BAMBI,
CPD, PDZD8, ANOS1, AKAP9, CDK14, TSPAN7, ITGB6, UBE2J1, SCN3A, AKR1C2, MT1G, GPATCH8, MAP3K2, NMD3, GLUL, MED22, KCNN4, PDZK1IP1, ANKRD49, RALB, GNA13, RTN3, SERPINI1, CSTA, DUT,
KAT2B, KRT7, CLEC4A, AKT1, CLIC2, RCBTB2, ITGAV, NNT, SLC25A1, STATH, KRT81, BIN2, NR3C1, CHP1, DRC9, KCNJ16, HSP90B2P, FCER1A, DEPTOR, PADI3, DLEU1, PCBP2, ARPP19, CD59, KCNS3,
TSPAN3, CPA3, GCLC, PIGR, PRPF4, MZB1, SEPHS1, PI3, LPAR6, PPA1, ALG8, CA9, ADAM10, RPL10A, DPYD, VEGFA, ERBIN, LASP1, SSBP3, GSTT1, CTSG, VSNL1, LAIR2, HCP5, ATP8B4,
GOLM1, SERPINB1, HSD17B8, HLTF, DDX3Y, CASP10, SERPINB3, UGT2B17, NMB, SMYD2, GALNT14, MT2A, SLC9D1, LMBRD1, MINPP1, CTSC, PDK1, TNFRSF17, PIK3CA, FKBP4, TTC3, STX1A, COG7, SOD1, PLS1,
GALNT10, OCRL, TXNL4B, TENT5C, MARCHF1, APOL6, MT1H, ATM, BCL11A, USP16, IFT20, NF1, MATR3, SLCO4C1, HOXC10, H2AZ2, MT1E, SET, SCP2, MINDY1, PTP4A2, CHST2, TMEM59, RPL29, SHTN1

Set: ITPR3
inositol 1,4,5-trisphosphate receptor, type 3. This gene encodes a receptor for inositol 1,4,5-trisphosphate, a second messenger that mediates the release of intracellular calcium. The receptor contains a calcium channel at the C-terminus and the ligand-binding site at the N-terminus. Knockout studies in mice suggest that type 2 and type 3 inositol 1,4,5-trisphosphate receptors play a key role in exocrine secretion underlying energy metabolism and growth. [provided by RefSeq, Aug 2010] (NCBI Entrez Gene Database, 3710)
Link: https://ncbi.nlm.nih.gov/gene/3710
